Gene list: Ptbp1 Neuronal progenitor cell (mNPC) knockdown GSE70985
Species: Mus musculus
Database: Enrichr library RNA-Seq Disease Gene and Drug Signatures from GEO
Study: GSE70985
Set type: genes differentially expressed between conditions of a GEO RNA-seq study
Resource: http://www.ncbi.nlm.nih.gov/geo/

Up-regulated or higher (498):
Acat2, Acta2, Actb, Actr1b, Actr2, Aen, Ak1, Akap12, Akr1a1, Akt1, Aldoa, Angpt1, Ano3, Anp32b, Anxa1, Anxa2, Ap2b1, Apod, Arf1, Arf3, Arhgap1, Arhgdia, Arid3a, Arpc4, Arpc5,
Atp5f1a, Atp5f1b, Atp5mc3, Atp5mg, Atp5pb, Atp5pd, Atp5po, Atp6v0d1, Atp6v1b2, Bax, Blcap, Blmh, Bloc1s2, Bod1, Bop1, Bsg, Btf3, Btg2, C1qbp, Calm2, Calr, Calu, Canx, Capzb, Ccnd2,
Ccnd3, Ccng1, Cct2, Cct3, Cct4, Cct5, Cct7, Cct8, Cd151, Cdc34, Cdc42, Cdh11, Cdk4, Cdkn1a, Cfl1, Cfl2, Cks1b, Clic1, Cltc, Cnbp, Col11a1, Col18a1, Col3a1, Col4a1, Col4a2,
Colec12, Cops2, Cops3, Cox4i1, Coxfa4, Crabp1, Crip2, Crispld1, Cs, Ctsd, Cxadr, Dcbld2, Dcxr, Ddb1, Ddias, Ddost, Ddx18, Ddx21, Denr, Dhcr24, Dhcr7, Dhx9, Dlst, Drg2, Dstn,
Dynll1, Eaf1, Ece1, Eef1a1, Eef1b2, Eef1d, Eef1g, Eftud2, Ei24, Eif1, Eif2s2, Eif2s3x, Eif3b, Eif3c, Eif3d, Eif3e, Eif3i, Eif3m, Eif4a1, Eif4a3, Eif4e, Eif4g2, Eif4h, Eif5a, Emc1,
Emg1, Emilin1, Eno1, Eno1b, Epb41l2, Fam162a, Fbl, Fdps, Fkbp9, Flot2, Flrt2, Fth1, Ftsj3, Fxr1, Gabarap, Gap43, Gapdh, Gars1, Gart, Gdi2, Glipr2, Glrx3, Rpl15-ps6, Ftl1-ps1, Gm10123,
Erhrt-ps, Kpna2rt, Gm10275, Gm10288, Gm10359, GM11518, Gm12191, Gm12671, Gm12918, Gm13456, Gm15459, Gm15500, GM20390, Gm20716, Gm29216, Ahcyl, Gm5641, Rps7-ps3, Gm7336, Gm7536, Gm9625, Gm9794, Gm9843, Gnai2, Gnas,
Gng5, Golm1, Got2, Gpc3, Gprc5c, Gps1, Gtse1, Gxylt1, H2az1, Hadhb, Hmga1b, Hmga2, Hmgb2, Hmgn1, Hsp90aa1, Hsp90ab1, Hsp90b1, Hspa5, Hspa8, Hspa9, Hspd1, Hspe1, Idi1, Igdcc3, Igdcc4,
Igf2, Igf2bp1, Ilk, Immt, Impact, Impdh2, Ipo5, Itga8, Itgav, Itgb1, Itm2a, Itprid2, Jpt2, Kars1, Kctd10, Kpnb1, Lama1, Lamb1, Lamc1, Lamp1, Laptm4a, Larp1, Lars2, Ldlr, Lepr,
Lin28b, Lpp, Lrrc59, Lrrfip1, Maged2, Map2k4, Mapk1ip1l, Mapk3, Matr3, Mcm3, Mcm7, Mdh1, Mdm2, Mest, Mmp2, Morf4l1, Morf4l2, Mrpl12, Msmo1, Msn, mt-Atp6, mt-Co1, mt-Co2, mt-Co3, mt-Cytb,
mt-Nd1, mt-Nd3, Mthfd1, Mtpn, Mybbp1a, Myh9, Myl12a, Myl6, Nadk, Nap1l1, Ndn, Ndufa9, Niban2, Nid1, Nid2, Nme1, Nme2, Nolc1, Nomo1, Nop56, Npm1, Ca2, Nrp2, Nsun2, Nucb1,
Nucleolin, Nudcd2, Nup93, Nxn, Odc1, Oxct1, P4hb, Pa2g4, Pald1, Pcdhgc3, Pcmt1, Pcolce, Pdcd6ip, Pdia3, Pdia6, Pdrg1, Peg10, Pes1, Pfn1, Pgam1, Pgk1, Phb1, Phb2, Phgdh, Phlda3,
Plat, Plod2, Pno1, Polr2m, Ppia, Ppib, Ppm1g, Ppp1ca, Ppp1r14b, Ppp2r1a, Prdx1, Prmt1, Prps2, Prrx1, Prtg, Psap, Psma2, Psma3, Psma5, Psma6, Psmb1, Psmb3, Psmb4, Psmb6, Psmb7,
Psmc1, Psmc2, Psmc3, Psmc4, Psmc5, Psmd1, Psmd12, Psmd13, Psmd2, Psmd6, Psrc1, Ptbp2, Ptk7, Ptn, Ptp4a1, Ptp4a2, Ptpa, Rab34, Rac1, Rack1, Raly, Ran, Rangap1, Rap2b, Rbbp7,
Rdx, Rfc1, Rhoa, Rnf4, Rpl10-ps3, Rpl10a-ps1, Rpl13a, Rpl14, Rpl15, Rpl17, Rpl18, Rpl19, Rpl21, Rpl22, Rpl23, Rpl23a, Rpl24, Rpl26, Rpl27-ps3, Rpl3-ps1, Rpl31, Rpl32, Rpl34, Rpl35a, Rpl36a,
Rpl36al, Rpl37, Rpl37a, Rpl38, Rpl4, Rpl41, Rpl6, Rpl7, Rpl7a, Rpl8, Rpl9, Rplp0, Rpn1, Rpn2, Rps11, Rps12-ps3, Rps13-ps1, Rps14, Rps15, Rps15a, Rps16-ps2, Rps18, Rps19, Rps2, Rps2-ps10,
Rps23, Rps23-ps1, Rps25, Rps27a, Rps27l, Rps29, Rps3, Rps3a2, Rps3a3, Rps4x, Rps5, Rps6, Rps7, Rps8, Rpsa, Rsl1d1, Rtn4, Sae1, Scap, Scd2, Sdcbp, Sdhd, Sec61a1, Sema3a, Sema3c,
Serinc5, Serpine2, Serpinh1, Sesn2, Set, Slc19a2, Slc1a3, Slc25a3, Slc25a5, Slc38a4, Slc39a7, Snrpb, Spred1, Sptb, Ssr2, Ssr3, Strap, Strn3, Suclg1, Suclg2, Sulf2, Susd6, Szrd1, Tagln2, Tcp1,
Tfrc, Tgfbr3, Tgoln1, Tma7, Tmbim6, Tmed10, Tmem132c, Tmem43, Tmsb4x, Tmtc3, Tnfaip1, Tnfrsf19, Tns3, Trp53, Tpi1, Tpt1-ps3, Trp53inp1, Tspan7, Tsr1, Tubb6, Txn1, Txn2, Txndc5, Txnip, Ubb,
Ubc, Ube2v1, Ube2z, Uhmk1, Uqcr10, Uqcrc1, Uqcrc2, Uqcrh, Utp20, Vcp, Vdac1, Vdac2, Vdac3, Vim, Vps36, Wdr1, Wdr82, Ybx3, Ywhab, Ywhae, Zfp365, Zfp568, Zwint

Down-regulated or lower (497):
Aak1, Abat, Abl1, AC149090, Acin1, Acly, Actg1, Actn4, Adgrl1, Adgrl2, Adnp, Afap1, Afdn, Aff4, Agrn, Ahcyl1, Akap11, Akap9, Amot, Amotl1, Anapc5, Ank3, Ankrd10, Ankrd11, Ankrd17,
Anp32a, Anp32e, Apc, Arglu1, Arhgap35, Arhgef17, Arhgef40, Arid1a, Arid2, Arid4b, Arpc2, Ash1l, Aspm, Asxl1, Atad2, Atf7ip, Atrx, Atxn2l, Auts2, B230219D22Rik, Bag6, Bahcc1, Bap1, Basp1, Baz1b,
Baz2a, Bcl9, Bclaf1, Birc6, Bmp1, Bod1l, Bpnt2, Bptf, Brd3, Brd4, Brd8, Brwd1, Cracd, Cald1, Caprin1, Cblb, Cbx1, Ccar1, Ccdc88a, Ccnl2, Cd24a, Cdc27, Celsr2, Cemip2, Cep170,
Cep250, Chd3, Chd4, Chd6, Chd7, Chd8, Cic, Ckap5, Clasp1, Clk1, Cnot1, Cnot6, Col12a1, Col2a1, Cpsf6, Nopchap1, Dbn1, Dcaf8, Dchs1, Dcp2, Dcx, Ddr2, Ddx17, Ddx39b, Ddx5,
Ddx6, Dennd5a, Dhx15, Dido1, Dlg5, Dnmt1, Dnmt3a, Dock1, Dock7, Dpysl3, Dst, Dusp4, Dusp6, Dync1h1, Dync1li2, Dzip1, Ebf1, Ebf2, Ebf3, Eef2, Ehmt1, Eif4a2, Eif4b, Eif4g3, Enah,
Enc1, Ep300, Ep400, Epb41, Epm2aip1, Erbin, Erdr1x, Etnk1, Ewsr1, Fabp7, Fam168a, Fam168b, Fat1, Fat3, Fat4, Fbn1, Fbn2, Flna, Flnb, Fmr1, Fn1, Fnbp1l, Fras1, Frmd4a, Fryl,
Fstl1, Fubp1, Fus, G3bp1, Glg1, Glul, Gm12715, Hectd4, Gm17131, Gm21092, Gm28439, Gm28661, Zbed6, Gm42927, Gm6311, Gpatch8, Gpc2, Gpm6b, Grb10, Gtf2i, Guf1, H3f3b, Hcfc1, Hdgfl3, Herc1,
Herc2, Hip1, Hipk2, Hjurp, Hmbox1, Hmcn1, Hmgb1, Hmgb3, Hnrnpa1, Hnrnpa2b1, Hnrnpa3, Hnrnpc, Hnrnpd, Hnrnpdl, Hnrnpf, Hnrnph1, Hnrnpk, Hnrnpm, Hnrnpr, Hnrnpu, Hnrnpul1, Hook3, Huwe1, Igf1r, Igfbp5,
Il17rd, Il6st, Ilf3, Ints2, Ipo7, Iqgap1, Ireb2, Irs1, Itga1, Ivns1abp, Jmjd1c, Kat6a, Kctd12, Kdm3a, Kdm3b, Kdm4a, Kidins220, Kif21b, Kif5c, Kmt2a, Kmt2d, Kmt2e, Leng8, Llgl1, Lrp1,
Lrp6, Luc7l2, Luc7l3, Luzp1, Macf1, Maged1, Map1b, Map2, Map4k4, Marcksl1, Mdc1, Mdm4, Mecp2, Med1, Med12, Megf6, Mex3a, Mga, Mib1, Mid1, Midn, Mki67, Mpdz, Msi2, Msl1,
mt-Atp8, mt-Nd4, mt-Nd4l, mt-Nd5, mt-Nd6, Mtss1, Mycbp2, Myef2, Myh10, N4bp2, Nasp, Nbea, Ncam1, Ncapd2, Ncoa6, Ncor1, Ncor2, Nedd4, Neo1, Nf1, Nfat5, Nipbl, Nisch, Nktr, Nlgn2,
Noct, Nono, Nr2f2, Nrep, Nsd1, Nsd2, Nsd3, Ntn1, Numa1, Nynrin, Oga, Ogt, Pabpn1, Pank3, Parp1, Pbrm1, Pbx1, Pcm1, Pds5a, Pds5b, Phf2, Phip, Picalm, Pik3r1, Pja2,
Pkd1, Plcg1, Plekhg2, Plppr3, Plxna1, Plxna2, Pnisr, Pnn, Pogk, Polr2a, Pom121, Pou3f3, Ppip5k2, Prkd3, Prpf4b, Prpf8, Prrc2a, Prrc2b, Prrc2c, Psip1, Ptbp1, Ptch1, Ptma, Ptms, Ptprd,
Ptprf, Ptprs, Pum2, Purb, Pxdn, Rad21, Rad23b, Rai1, Ralgps2, Ranbp1, Ranbp2, Rbbp6, Rbfox2, Rbm33, Rbm39, Rbm5, Rbpj, Rcc2, Reck, Rere, Rev3l, Rif1, Rnd3, Rnf44, Robo1,
Rps12, Rps26, Rsrp1, Safb, Sbk1, Sbno1, Scaf11, Scai, Sec16a, Serbp1, Sesn3, Setbp1, Setd2, Sf1, Sf3b1, Sf3b2, Sfpq, Sh3pxd2a, Ski, Slc38a1, Slc38a2, Slc39a10, Slc6a6, Slit2, Smad5,
Smarca4, Smarcc1, Smarcc2, Smc2, Smchd1, Smg1, Smg7, Sned1, Snn, Snrnp200, Snrnp70, Son, Sox11, Sox4, Spag9, Spen, Sptbn1, Srcap, Srek1, Srgap3, Srrm1, Srrm2, Srsf1, Srsf11, Srsf5,
Srsf6, Ssbp3, Stmn1, Stox2, Sulf1, Sumo2, Suz12, Syncrip, Syne2, Tanc1, Taok2, Tardbp, Tbc1d16, Tcaf1, Tcerg1, Tcf12, Tcf3, Tcf4, Tead2, Tenm3, Tenm4, Tet3, Thoc2, Thrap3, Thsd7a,
Tia1, Tjp1, Tkt, Tmem72, Tmod3, Tmpo, Tnc, Tnks, Tnrc18, Tnrc6b, Tnrc6c, Top1, Top2a, Top2b, Topbp1, Tpt1, Tra2a, Trim33, Trio, Trip12, Trp53bp1, Trrap, Tsc22d1, Ttc14, Ttc28,
Ttc3, Ttll4, Ttyh3, Tuba1a, Tubb2b, Tubb3, Tulp4, Tut4, U2surp, Ubap2l, Ube2d3, Ube3a, Ubn2, Ubr4, Ubr5, Usp34, Usp9x, Vangl2, Vcan, Vezf1, Wac, Wdfy3, Wdr26, Wnk1, Wsb1,
Xpr1, Yeats2, Ylpm1, Ywhag, Zdbf2, Zfhx2, Zfhx4, Zfp207, Zfp266, Zfp532, Zfp57, Zfp618, Zfp652, Zmiz1, Zmiz2, Zmynd11, Zfp106, Zfp422, Zfp292, Zfp462, Zranb2, Zswim8
